Set: Aldosterone-0.065 mg/kg in Saline-Rat-Heart-5d
Species: Rattus norvegicus
Database: Enrichr library DrugMatrix
Set type: genes differentially expressed in rat or human cells and tissues after a compound
Resource: https://ntp.niehs.nih.gov/drugmatrix/

Up-regulated or higher (325):
Sgcb, Ap1s2, Ngdn, Rpp30, Marchf6, Adora3, Emc3, Decr1, Pnp, Hsbp1, Tspan3, Cpt1a, Pon2, Rnps1, Stmp1, Ptgr2, Cpt1b, Cox8b, LOC100125365, Fcf1, Sorbs1, Acot13, Ciao2b, Entrep1, Ppfibp1,
Gmpr, Kcna2, Arf4, Sumo3, Optn, Lamtor3, Ybx3, Sod2, Dusp2, Nfe2l2, Pmpca, Ndrg4, Rmnd5a, Pofut2, Arl8b, Ndufb11, Trappc13, Uba2, Sulf2, Ctsf, Ccl2, Ttc1, Fam111a, Nap1l4, Clu,
Bpnt1, Ube2f, Cipc, Txn1, Tspan12, Slc25a4, Anapc5, Lmod2, Snw1, Rpl10a, Cnppd1, Tsen34, Cdipt, Mgp, Penk, Fez2, Immt, Echs1, Ssr2, Park7, Atp5f1d, Sypl1, Dapk1, Gadd45a, Itm2c,
Ppp2ca, Smim7, Vps51, Ddc, Dock9, Serp1, Slc7a12, Ivns1abp, Ola1, Arl2bp, Uqcc1, Col4a5, Pccb, Actn2, Tmem14c, Cstb, Mrpl9, Inhbe, Atp6v0b, Auh, Abcb6, Hadh, Rbbp6, Pnpla2, Nploc4,
Itgb1, Stradb, Acta1, Irf7, Rhoc, Cggbp1, Macrod1, Hspb6, Pacc1, C7h8orf82, Pcolce, Pgap6, Alpk3, Emc10, Hbs1l, Anp32e, Mtmr2, Gabarap, Myadm, Nr1d2, Mcee, Hadhb, Churc1, Dlc1, Rrad,
Arl6ip5, Sf3b2, Ppp2cb, Slc30a9, Pabir1, Selenow, Alas2, Glod5, Rrp7a, Gbe1, Hnrnpk, Cxxc5, Tpm2, Dstn, Wdr83os, Popdc2, Nr0b2, Dusp7, Tyrobp, Ccz1, Lypla2, Bzw2, Atp6ap2, Sts, Psma1,
Sdhb, Rps8, Hspb7, Cox14, Maf1, Olig1, Mrpl43, Jup, Egln1, Mrpl18, Stard7, Ppp1cb, S100a4, Tmem134, Fmnl3, Phospho1, Cdk11bl1, Cxcl9, Ece1, Alkbh3, Ube2z, Bri3, Banf1, Mrpl54, Plekhb2,
Tubb4b, Mrps35, Clybl, Mfap5, Fkbp1a, Tfam, Bag3, Ubl3, Chmp5, Ube2j2, Tpd52l1, Pdp1, Bckdk, Mtch2, Thap3, Rraga, Cidea, Sdhd, Pxmp2, Ndufa10l1, Lgals3bp, Ciapin1, Mrpl3, Herpud1, Anxa1,
Mrfap1, Dlat, Ca14, Dnaja2, Phb2, Ptgis, Psmd9, Gpha2, Vdac2, Zfp330, Acaa2, Fundc1, Rpsa, Ddx50, Gpnmb, Cisd1, Tubb5, Usp14, Snx3, Get4, Clp1, Sec11a, Aldh3a2, Micos10, Wsb2,
Atp5mc3, Fam174a, Tns1, Cox18, Pfdn1, S100a16, Snrnp27, Timm10, Atp5f1c, Babam1, Pkig, Bzw1, Sdcbp, Use1, Serf2, Mrpl16, Dcn, Rps20, Rtl8a, Pitpnb, Tcp1, Csrp3, Pgk1, Sln, Mrps7,
Mgat3, Plpbp, Cavin3, Prkar2a, Mfge8, Adprhl1, Cs, Sesn1, Tcp11l2, Canx, Laptm4b, Lamtor2, Ywhah, Bfar, Rexo2, Prelid1, Bcr, C10h17orf58, Napa, Cd36, Gdi2, Ergic1, Timm17a, Ivd, P4hb,
Mrpl15, Glul, Tmed10, Hnrnpa1, Sh3bgr, Npm1, Ndufs7, Dsp, Atp1b1, Mrpl10, Tmem147, Anxa5, Psmc2, C1qbp, Hrg, Rab21, Mat2b, Sparcl1, Klhl41, Pecr, Eln, Bhlhe41, Dnpep, Poglut3, Cd63,
Msl1, Rhoa, Cycs, Cd53, Nlgn2, Vdac3, Serbp1, Dennd5a, Mrpl28, Tcea3, Tmem65, Acads, Stat3, Cops4, Sorbs2, Ctbp1, Snx5, Ptp4a3, Dctn5, Baat, Tomm22, Ankmy2, Nedd4, Mlip, Fhl1

Down-regulated or lower (274):
Aadat, Abi1, Abra, Acadm, Acat1, Acy1, Adam15, Afg3l2, Agl, Akt1, Akt2, Alas1, Amfr, Ankrd9, Ap2m1, Apoo, Araf, Arhgap21, Armc10, Asic3, Atf3, Atp5f1a, Atp5mc1, Atp5mf, Atp5pb,
Bach1, Bag6, Bckdhb, Bkgd, Bmal1, Bmpr2, Btf3, Btg2, C20h6orf136, Calm3, Camk2n1, Cav1, Cavin1, Ccdc141, Ccn2, Ccng1, Ccni, Ccnt2, Chchd3, Chst10, Ckm, Clic5, Clpx, Cmbl, Col4a1,
Col6a1, Copz1, Coq10a, Coq3, Coq7, Cox5a, Cox6a2, Cox7a2l, Cox7b, Crat, Cryab, Csde1, Cybc1, Dab2ip, Depp1, Dot1l, Dusp8, Dyrk2, Eef1b2, Ehd2, Eif3a, Eif5, Enc1, Etf1, Etnk1,
Fabp4, Fahd2a, Fam162a, Fbxw5, Fech, Fh, Fhl2, Filip1, Fmc1, Fos, Fth1, Furin, Fxyd2, Gclc, Gclm, Gnb1, Gpx3, Grn, Gsta2, Gstt3, Hacd1, Hao2, Hectd1, Hhatl, Hikeshi,
Hk1, Hmga2, Hopx, Hspa4, Hspa5, Hspa8, Hspe1, Ibsp, Id1, Ifrd1, Igfbp5, Inha, Itgb1bp2, Jtb, Kcnt1, Klf4, Klf9, Kmt2b, Lamb1, Lamtor1, Ldha, Ldhal1, Ldhb, LOC120101643, Lrpprc,
Ltbp4, Luc7l2, Map2k5, Mccc1, Mdh2, Me3, Med21, Mef2a, Mmp14, Mmp15, Mpst, Mrpl42, Mrps25, Mrps5, Mtarc2, Mxd4, Mybpc3, Myl3, Mylk3, Naxe, Ndufa3, Ndufa5, Ndufb10, Ndufb5, Ndufb7,
Ndufb8, Ndufs2, Ndufv2, Nedd8, Nid2, Nipsnap1, Nisch, Nit2, Nme2, Nop58, Nrbp2, Nrep, Nsa2, Nudt3, Nudt4, Obscn, Oxr1, Palm2akap2, Pcbp1, Pck1, Pcsk6, Pdia3, Pdk4, Pdlim3, Pfkm,
Pgam1, Pklr, Pkp2, Plcg1, Plec, Plekhf1, Pln, Plpp3, Pnrc1, Polr2i, Ppargc1a, Ppp1r14c, Ppp1r18, Ppp1r3c, Prdx1, Prdx2, Prp2, Prph, Psma4, Psmb3, Psmd4, Psme1, Pts, Qki, Raly,
Ran, Rangrf, Rbis, Rbm18, Rd3l, RGD1561181, RGD1564906, RGD1565157, Rgs5, Rhot1, Rnf10, Rock2, Rpl23, Rpl32, Rpl6, Rps10, Rps11, Rps17, Rps3a, Rps6, S100a9, Samm50, Scp2, Selenop, Sert1,
Shmt2, Slc25a3, Slc35f5, Slc38a2, Slc3a1, Slc4a3, Slco2b1, Smad5, Smtn, Snapin, Sod1, Son, Sparc, Spink8, Spop, Sptbn1, Srrm2, Srsf5, Stx4, Suclg1, Swi5, Tbca, Tcf4, Tfrc, Timp4,
Tle5, Tm9sf2, Tmem222, Tmem38a, Tmpo, Tnni3, Tob2, Tpm1, Tpt1, Trak1, Trim63, Tsc22d1, Ttn, Txnip, Ube2g2, Ucp2, Uqcrc2, Uqcrh, Vegfb, Vim, Wbp1l, Xirp1, Ybx1, Zfx
